Gene set: BRD-A47832959_-666_MCF7_6.0_h_10.0_um
Species: Homo sapiens
Database: Harmonizome dataset LINCS L1000 CMAP Signatures of Differentially Expressed Genes for Small Molecules
Set type: small molecule perturbation
Association: gene-small molecule associations by differential expression of gene following small molecule perturbation
Measurement: gene expression by L1000 assay

Increased expression (51):
CREM, SLC2A3, GPX3, HSPA2, MMP7, REG1A, HOXB7, TFPI2, GEM, KRT23, CDKN1C, OSBPL8, PRKAR2B, 1060P11.3, MKNK1, MMD, PDE4B, GCH1, GLRX, CHI3L1, UGCG, SAT1, VLDLR, TRIB2, PDE4D,
SOD2, TNFRSF11B, LMO4, TNFAIP2, SNAP23, NIBAN1, HSPA6, CCL20, SCGB2A1, ATP6V1D, HLA-DQA1, LTF, SGK1, DNAJB9, STEAP1, MAFF, VAMP1, LCN2, NTS, ACTN1, HSPB8, PCK1, HSPA1A, WFDC2, SPP1,
TBX3

Decreased expression (25):
- JPT1 (Jupiter microtubule associated homolog 1)
- CREB3L2 (cAMP responsive element binding protein 3 like 2)
- PCM1 (pericentriolar material 1)
- COL5A1 (collagen type V alpha 1 chain)
- FABP1 (fatty acid binding protein 1)
- GPRC5A (G protein-coupled receptor class C group 5 member A)
- ABHD2 (abhydrolase domain containing 2, acylglycerol lipase)
- BEX1 (brain expressed X-linked 1)
- TFF3 (trefoil factor 3)
- IGHM (immunoglobulin heavy constant mu)
- NFIB (nuclear factor I B)
- SOBP (sine oculis binding protein homolog)
- IQGAP1 (IQ motif containing GTPase activating protein 1)
- SFTPB (surfactant protein B)
- SLC6A14 (solute carrier family 6 member 14)
- PRMT1 (protein arginine methyltransferase 1)
- NFATC3 (nuclear factor of activated T cells 3)
- EIF4G1 (eukaryotic translation initiation factor 4 gamma 1)
- ALCAM (activated leukocyte cell adhesion molecule)
- LGALS3BP (galectin 3 binding protein)
- ZNF185 (zinc finger protein 185 with LIM domain)
- SRPX (sushi repeat containing protein X-linked)
- AGR2 (anterior gradient 2, protein disulphide isomerase family member)
- LAMB1 (laminin subunit beta 1)
- SCNN1A (sodium channel epithelial 1 subunit alpha)
